Organism: Homo sapiens
Source: Enrichr library Table Mining of CRISPR Studies
Set type: hits from tables of published CRISPR screens

Genes (18):
MBOAT7, GLO1, TNIK, DPYSL4, LRBA, GMPR, TSNAX, BLVRB, GPD1, KCNJ10, SPAG9, CPNE5, APOA1, CA1, RIDA, GNG7, ATP2B4, HEBP1

Gene list: Presymptomatic ad brain markers study, PMC6739868 (Table1)
Study: PMC6739868
